Organism: Homo sapiens
Source: Enrichr library RummaGEO DrugPerturbations 2025 (part 1 of 2)
Set type: genes differentially expressed after treatment with a drug or compound
Resource: https://rummageo.com/

Up-regulated or higher (1519):
AAMDC, AARD, ABCC3, ABCG1, ABHD17C, ABHD4, ABLIM1, ABTB1, ACACB, ACCS, ACD, ACE, ACOT11, ACOXL, ACP6, ACSF2, ACSL1, ACSS1, ACSS2, ACSS3, ACVR1B, ACYP2, ADAM22, ADAMTS5, ADCYAP1,
ADGRD1, ADIRF, ADPRHL1, ADRA2A, ADSS1, AFF2, AGO4, AGR2, AHCYL2, AHNAK2, AHRR, AIG1, AK9, AKAP12, AKR1C1, AKR1C2, AKR1C3, ALDH1A3, ALDH3A2, ALDH3B1, ALDH3B2, ALDH5A1, ALDH6A1, ALPK1, ALS2,
ALX4, AMIGO1, AMTN, ANG, ANGPTL4, ANK3, ANKH, ANKRD34B, ANKRD42, ANKRD44, ANKRD6, ANO1, ANXA4, ANXA9, AOPEP, AP1M2, AP3S1, APBA2, APOBEC3C, APOBEC3F, APOBEC3G, APOBR, APPL2, AQP7, ARAP2,
ARB2A, ARFGEF2, ARFGEF3, ARHGAP12, ARHGAP24, ARHGAP4, ARHGAP44, ARHGAP9, ARHGDIB, ARHGEF10L, ARHGEF12, ARHGEF28, ARHGEF3, ARHGEF37, ARHGEF9, ARID5B, ARL14, ARL14EPL, ARL15, ARL8A, ARL8B, ARLN, ARMC10, ARMC9, ARMCX3,
ARMCX5-GPRASP2, ARMCX6, ARNT2, ARRDC2, ARRDC3, ARSG, ASAP3, ASB8, ASPNAT, ASS1, ASTL, ATF3, ATG10, ATG14, ATOH8, ATOSA, ATP1A4, ATP2A3, ATP6V1A, ATP6V1C1, ATP6V1G1, ATP7A, ATP8A2, ATP8B2, ATP9A,
ATXN1, ATXN3, ATXN7L1, AUH, B3GAT1, BAG1, BARX2, BBOF1, BBS1, BBS12, BBS2, BBS4, BBS9, BCAR3, BCAS3, BCL11A, BCL6, BEAN1, BEND7, BEST1, BEX2, BEX3, BFSP1, BHLHE41, BICC1,
BICD1, BICDL2, BICRAL, BKGD, BLVRA, BMERB1, BMF, BMP3, BMP8B, BNIP3L, BPIFB4, BRD10, BRINP2, BRIP1, BRSK1, BSCL2, BTBD8, BTC, BTG1, BTG2, C11orf52, C11orf71, C14orf132, C1orf115, C1orf210,
C1orf226, C1RL, C1S, C2orf15, C4BPA, C4orf33, C5, CA10, CACFD1, CACHD1, CACNA2D1, CADM3, CALCOCO1, CALHM2, CALHM3, CAMK1D, CAMK2N1, CAMLG, CAPN5, CAPN8, CAPNS1, CASP14, CASP4, CASP9, CASTOR2,
CBX7, CBY1, CCDC110, CCDC121, CCDC149, CCDC190, CCDC191, CCDC28A, CCDC69, CCDC92, CCN3, CCNDBP1, CCNG2, CCPG1, CCT6B, CD22, CD302, CD44, CD55, CD70, CD9, CDC50B, CDH11, CDH13, CDH22,
CDH5, CDK19, CDON, CDX2, CEACAM1, CEMIP, CEP19, CERS4, CES1, CFAP263, CFAP300, CFB, CFH, CHCHD7, CHD6, CHGB, CHI3L1, CHIC1, CHMP1B, CHMP2A, CHMP4C, CHORDC1, CHRFAM7A, CHRM3, CHRNA9,
CHRNB1, CIMAP3, CIRSR, CITED2, CKMT1A, CKMT1B, CLASP1, CLDN10, CLDN4, CLEC1B, CLIP4, CLMN, CLN3, CLSTN3, CLU, CLYBL, CMTM3, CMTM7, CMTM8, CMYA5, CNIH3, CNKSR3, CNRIP1, CNTN1, CNTN3,
COL17A1, COL8A2, COMMD3-BMI1, COMMD6, COPG1, COQ7, COQ8A, CORO2A, CORO2B, CPEB4, CPED1, CPQ, CPVL, CRABP1, CRACDL, CREB5, CREBL2, CREBRF, CRISP3, CRMP1, CRTAC1, CRYL1, CSF3R, CST3, CST7,
CSTB, CSTPP1, CTBS, CTDSP2, CTDSPL, CTSA, CTSB, CTSD, CTSF, CTSH, CTSO, CXCL11, CXCL9, CXCR4, CXXC1, CXXC4, CYB5D2, CYB5R2, CYBRD1, CYFIP2, CYP1A1, CYP1B1, CYP24A1, CYP27A1, CYP2A7,
CYP4F11, CYP4V2, CYP4X1, CYP7B1, CYS1, CYSTM1, CYTL1, DAAM1, DAB2, DACH1, DACT2, DAPK1, DAPK2, DCAF5, DCAF6, DCBLD1, DCP1B, DDX17, DECR1, DENND3, DENND4C, DEPP1, DHRS12, DHRS3, DHRS9,
DHX40, DISC1, DISP1, DKK1, DLL1, DLX1, DLX2, DLX3, DLX4, DLX5, DLX6, DMBT1, DMRTA2, DNAH2, DNAJC12, DNAJC18, DNAJC6, DNAL4, DNMT3A, DNPEP, DNTTIP1, DOCK9, DOK7, DORIP1, DPYD,
DPYSL2, DRAXIN, DSCAM, DSTYK, DTD1, DTNB, DUSP10, DUSP22, DUSP3, DUSP6, DYNC1I1, DYNC2LI1, DYNLRB1, DYNLT3, DZANK1, ECEL1, ECH1, EDARADD, EEF1A1, EEF1A2, EEF1G, EFHD1, EFL1, EFNA1, EFNB3,
EGFL7, EGFR, EGR2, EHF, EIF3F, EIF3L, EIF4B, EIF4E3, ELAPOR2, ELF3, ELMOD1, ELOVL4, EMP1, EMX1, EN2, ENPP4, ENPP5, ENTPD3, EPB41L1, EPB41L4A, EPHA7, EPHA8, EPHB2, EPHB6, EPHX4,
ERBB3, ERCC6, ERICH5, ERMAP, ERN1, ERO1B, ERP27, ERRFI1, ERV3-1, ESM1, ETFRF1, ETHE1, ETNK2, ETV1, EXOC4, EXOC6B, EXT1, EYA1, EYA4, EZH1, F13A1, F2R, F2RL1, F8, FA2H,
FAAH2, FAM107B, FAM110C, FAM114A1, FAM117A, FAM117B, FAM13B, FAM149A, FAM3C, FAM47E-STBD1, FAM89A, FAM8A1, FAM9B, FARP1, FBLN1, FBP1, FBXL16, FBXL17, FBXL20, FBXO25, FBXO3, FBXO6, FBXW4, FCGBP, FCGRT,
FDFT1, FGD4, FGF13, FGFR2, FIBCD1, FIG4, FLCN, FMN1, FN3K, FNBP1L, FNIP1, FOLR2, FOXA2, FOXC1, FOXI3, FOXL1, FOXL2, FOXL2NB, FOXN3, FOXO1, FOXO4, FOXP1, FOXQ1, FRAT1, FRAT2,
FREM2, FRMD3, FRY, FST, FTH1, FTL, FTO, FUCA1, FUT3, FXYD3, FXYD6-FXYD2, FYB1, FYN, FZD1, FZD7, GAB2, GABARAP, GABARAPL1, GABARAPL2, GALC, GALM, GALNT11, GAREM1, GATA3, GATAD1,
GATM, GBP2, GCC2, GCH1, GCLC, GDA, GDF15, GDPD1, GEMIN8, GFI1, GFY, GJA3, GJB2, GKN1, GLCCI1, GLP1R, GLRX, GLUL, GLYAT, GM2A, GMDS, GMNN, GMPR, GMPR2, GNAL,
GNAZ, GNB5, GNE, GNG11, GNG2, GNG4, GNPDA1, GNPTG, GOLGB1, GPC4, GPNMB, GPR137B, GPR27, GPRASP2, GPRC5A, GPRIN3, GPX4, GRAMD1C, GRAMD2A, GRAMD2B, GRB10, GRB7, GRN, GRTP1, GSDME,
GSE1, GSN, GSTK1, GSTM4, GSTT1, GSTZ1, GTF2IRD2B, GUCY1A2, H1-2, H2AC25, H2AC6, H2BC21, H2BC5, H3C7, H6PD, HAGH, HBP1, HDAC5, HDAC9, HEBP1, HEBP2, HECA, HEPHL1, HEXA, HEXD,
HEY1, HGSNAT, HHAT, HINT3, HIVEP2, HIVEP3, HLA-B, HLA-DMB, HLA-DRA, HMGA2, HMGCL, HMGCS2, HMGN5, HNMT, HOXA13, HOXA3, HOXA5, HOXB3, HOXB7, HOXB9, HOXD8, HPCAL1, HPGD, HPS1, HRH2,
HRK, HSD17B4, HSD17B7, HSPB8, ICA1, ID2, ID4, IDH1, IDS, IFI27L2, IFITM1, IFT140, IFT22, IFT38, IFT43, IFT54, IFT70A, IFT70B, IGBP1, IGF1R, IGF2BP1, IGF2BP3, IGFBP2, IGFBP5, IGFBP7,
IGIP, IGSF9B, IL17D, IL17RC, IL17RD, IL18, IL1R1, IL1RN, IL20RA, ILDR1, IMPACT, INA, ING4, INHBB, INPP5K, INSIG1, INSIG2, INSR, IRF2BP2, IRF6, IRS2, IRX1, IRX6, ISLR2, ITGA2,
ITGB2, ITGB3, ITGB5, ITGB8, ITM2C, ITPR1, ITPR2, JAK3, JAM2, JAM3, JMY, JUND, KAT14, KBTBD3, KCNJ12, KCNJ2, KCNK2, KCNS3, KCTD18, KDM4C, KDM5B, KDM7A, KHDRBS3, KIAA0319, KIAA1217,
KIF26A, KIF5A, KIF5C, KLF3, KLF4, KLF9, KLHDC1, KLHL2, KLHL24, KLK10, KLK5, KLK6, KRT15, KRT23, KYNU, LAIR2, LAMA1, LAMTOR5, LARP6, LCN2, LDAF1, LEMD1, LEPROT, LETMD1, LGALS12,
LGALS3, LGALS8, LGR6, LHPP, LHX2, LHX9, LIPG, LMBRD1, LMLN, LMO2, LMX1B, LNX1, LONRF1, LONRF3, LOX, LOXL4, LPIN1, LPIN2, LPL, LRATD1, LRATD2, LRG1, LRP1B, LRRC28, LRRC51,
LTA4H, LTBP3, LTBP4, LURAP1L, LXN, LYPD3, LYPD6, LYPD6B, LYPLAL1, LYRM9, LYST, LZTFL1, MAF, MAFF, MAGED2, MAGEF1, MAGEH1, MAML3, MAN1C1, MANBA, MANSC4, MAP1LC3B, MAP3K5, MAP6, MAP7,
MAPRE3, MARCHF2, MARCHF8, MARF1, MCF2L, MCOLN3, MCTP1, MDGA1, MECOM, MEF2A, MEF2C, MEGF6, MEIS2, MEIS3, METAP2, METTL27, MEX3C, MFAP3L, MFGE8, MFSD1, MFSD6, MGAT4A, MGAT4B, MGP, MICU1,
MIMS2, MINDY2, MKRN1, MKX, MLC1, MLLT3, MMD, MOAP1, MOCOS, MORC4, MORN4, MOSMO, MOSPD1, MPPED2, MPZL2, MSI2, MSRB1, MSX2, MTHFR, MTMR10, MTURN, MTUS1, MTUS2, MUC16, MUC6,
MVB12B, MXD4, MXI1, MYADM, MYCBP2, MYCN, MYEF2, MYH7B, MYLIP, MYO1D, MYO5A, MYO5B, MYO5C, MYO7A, MYO9A, N4BP2L1, NALF1, NANOS1, NANOS3, NAP1L2, NAT16, NATD1, NBDY, NBEA, NBPF14,
NBPF3, NBR1, NCF2, NCOA1, NCOA2, NCOA3, NCOA4, NCOA7, NDRG1, NDRG2, NDRG4, NEBL, NECTIN4, NEDD4L, NEDD9, NEK9, NELL2, NEO1, NES, NFASC, NFATC1, NFIB, NFKBIA, NGFR, NHLH2,
NIBAN1, NIPAL2, NIPAL3, NKD1, NKD2, NKX2-2, NKX2-5, NLGN1, NLGN4X, NMNAT2, NMRK1, NNMT, NOG, NOP53, NOX5, NPAS1, NPAS2, NPBWR1, NPC2, NPTXR, NPY1R, NR1D1, NR1D2, NR3C2, NR4A2,
NR5A2, NRCAM, NRP1, NSMCE1, NT5E, NTNG2, NTPCR, NTRK2, NTSR1, NUDT14, NUDT7, NUPR1, NWD1, NYNRIN, OAS1, OGDHL, OLFM1, ONECUT2, OPHN1, OPRK1, OPRL1, OPTN, ORAI3, OSBPL10, OSBPL1A,
OSBPL2, OSCP1, OSER1, OTULINL, OVOL1, P2RX4, P2RX7, P4HTM, PABIR3, PADI2, PAIP2B, PALMD, PANX2, PAQR8, PARM1, PARP4, PARVA, PAX6, PBLD, PBX1, PBXIP1, PCDH1, PCDH7, PCDHA3, PCDHB14,
PCGF5, PCLO, PCMTD1, PCMTD2, PCNX2, PCSK1, PCSK5, PCTP, PDCD4, PDE4A, PDE4B, PDE5A, PDE8B, PDE9A, PDGFB, PDGFD, PDGFRL, PDK2, PDK3, PDK4, PDLIM3, PECAM1, PEDS1, PELI2, PEPD,
PER3, PERP, PEX11A, PEX11B, PEX11G, PFKFB2, PGBD5, PGPEP1, PGRMC2, PHACTR3, PHF21A, PHLDA1, PHLDB2, PHYH, PHYHIP, PIERCE2, PIK3CA, PIK3IP1, PINK1, PIR, PITPNC1, PJA1, PKIA, PKIG, PLA2G4A,
PLAAT3, PLAG1, PLAT, PLCB1, PLCG2, PLCL1, PLCXD3, PLEKHA6, PLEKHB1, PLEKHG1, PLEKHH2, PLEKHM3, PLIN2, PLLP, PLPP3, PLPP6, PLSCR4, PNLIPRP3, PNPLA4, PNPLA7, PNRC1, PODXL, POLR1D, POLR3GL, POU2F1,
POU2F3, POU3F3, PPARGC1A, PPFIBP2, PPL, PPM1H, PPM1M, PPP1R1A, PPP1R1B, PPP1R3B, PPP1R9A, PPP2R2C, PPP2R5A, PPP2R5B, PRDM6, PREX1, PRIMA1, PRKAA2, PRKAG1, PRKAR2B, PRKCH, PRKCSH, PRKG2, PROC, PROS1,
PROX1, PRR15, PRRX1, PRSS12, PRSS16, PRSS33, PRUNE2, PRXL2A, PTAFR, PTGES, PTGS1, PTGS2, PTN, PTP4A3, PTPN13, PTPN21, PTPN6, PTPRB, PTPRR, PTPRT, PXMP2, PXYLP1, PYGO1, PYROXD2, R3HDM2,
RAB11FIP4, RAB25, RAB26, RAB30, RAB31, RAB3IL1, RAB40B, RAB4A, RAB5B, RABGAP1L, RACK1, RALGAPA2, RALGDS, RALGPS1, RAP1GAP, RARRES1, RASA4, RASL11A, RASSF3, RASSF8, RB1CC1, RBBP8NL, RBBP9, RBM11, RBM47,
RBMS2, RBP4, RCBTB1, RDH10, REEP6, REPS2, RETREG1, RGCC, RGS10, RGS17, RGS2, RGS5, RHOQ, RHOU, RICTOR, RNASE7, RNF103, RNF103-CHMP3, RNF125, RNF130, RNF135, RNF141, RNF144A, RNF144B, RNF185,
RNPEP, RORB, RORC, RPL10A, RPL12, RPL13A, RPL15, RPL27A, RPL3, RPL34, RPL7A, RPLP0, RPRM, RPS12, RPS20, RPS3, RPS4X, RPS6KA2, RPS8, RRAGA, RRAGC, RRAGD, RRM2B, RSPH3, RTBDN,
RUNX2, RYR1, S100A13, S100A9, S100P, SALL2, SAMD11, SAMD12, SAMD4A, SAMD5, SAMTOR, SAP30L, SARAF, SASH1, SAT2, SATB1, SAV1, SAYSD1, SBSPON, SC5D, SCD, SCN4B, SCN9A, SCNN1A, SCPEP1,
SDC2, SDCBP, SDCBP2, SDK1, SDR16C5, SEL1L3, SEMA3C, SEMA4D, SEPTIN3, SERGEF, SERINC5, SERPINE2, SERPING1, SERTAD4, SESN3, SESTD1, SETBP1, SFMBT2, SFTPA2, SFXN3, SGPP2, SH3BGRL, SH3BP4, SH3D19, SH3GL2,
SH3YL1, SHH, SIAE, SIPA1L1, SIRPB1, SIRT5, SKAP2, SLAIN1, SLC12A6, SLC16A6, SLC1A1, SLC22A15, SLC22A23, SLC24A3, SLC25A23, SLC29A3, SLC2A10, SLC2A12, SLC2A13, SLC35D2, SLC35E2B, SLC35F3, SLC37A3, SLC38A1, SLC39A11,
SLC40A1, SLC45A1, SLC6A20, SLC7A10, SLC7A11, SLC7A8, SLFN5, SLIT3, SLITRK6, SMAD9, SMARCA1, SMIM10L2B, SMIM14, SMIM19, SMIM20, SMIM29, SMIM3, SMKR1, SMOC1, SMOX, SMPDL3A, SMPDL3B, SNAP23, SNCA, SNCAIP,
SNPH, SNTB1, SNX10, SNX30, SNX8, SNX9, SOBP, SOD2, SORBS1, SORBS2, SORL1, SORT1, SOS2, SOST, SOWAHB, SOX4, SOX5, SOX6, SOX9, SP8, SPA17, SPACA9, SPATA13, SPATA18, SPDEF,
SPMIP4, SPOCK1, SPOCK2, SPRED1, SPRED2, SPRR3, SPRY1, SPRY2, SPRY4, SPSB3, SPTSSB, SQOR, SQSTM1, SRCIN1, SSBP3, SSPN, ST3GAL5, ST3GAL6, ST6GAL2, ST6GALNAC2, ST8SIA1, ST8SIA6, STARD4, STAT5A, STAU2,
STN1, STON1, STOX1, STOX2, STRBP, STX3, STXBP1, SUMF1, SUSD5, SVIL, SWAP70, SWT1, SYCP2, SYF2, SYNE1, SYNE2, SYNJ2, SYNPO, SYT12, SYT14, SYT15, SYT17, SYT7, TBC1D8, TBC1D9,
TBL1X, TBX3, TC2N, TCEAL8, TCEAL9, TCF7L2, TCN1, TCP11L2, TDRD9, TDRKH, TESK2, TFAP2C, TFDP2, TGFA, THBD, THBS3, THEM5, THNSL2, THSD4, TIMP1, TIMP2, TIMP3, TIPARP, TJP3, TK2,
TLE2, TLR1, TLR2, TLX2, TM7SF2, TMC4, TMC6, TMCC3, TMEM106B, TMEM125, TMEM135, TMEM150A, TMEM154, TMEM170B, TMEM176B, TMEM200A, TMEM255B, TMEM38A, TMEM45B, TMEM47, TMEM53, TMEM61, TMEM86A, TMEM98, TMOD1,
TMOD2, TMPRSS13, TMPRSS4, TMT1A, TMX4, TNFRSF11A, TNFRSF11B, TNFRSF19, TNFRSF21, TNFSF10, TNFSF15, TNIP1, TNNI1, TNNT1, TNRC6B, TNRC6C, TOX2, TP53INP1, TP53INP2, TPPP, TPRG1L, TPST1, TPT1, TRAK1, TRAPPC6A,
TRAPPC9, TRIB1, TRIB2, TRIM2, TRIM25, TRIM36, TRIM4, TRIQK, TRPS1, TRPV2, TSC22D1, TSHZ2, TSHZ3, TSLP, TSPAN1, TSPAN18, TSPAN2, TSPAN33, TTBK2, TTC23, TTC39A, TTC9, TTLL1, TUBA1A, TUBB4A,
TXNIP, TXNRD1, TXNRD3, UBC, UBD, UBE2H, UBE4B, UBL3, UBN2, UBXN2B, UFC1, UGT1A7, ULBP1, ULK2, UNC13A, UNC5A, UNC5C, USP30, USP51, VAMP8, VAV3, VGLL2, VMA22, VNN1, VPS11,
VPS13D, VPS28, VPS41, VPS4B, VPS8, VWA5A, WASHC2A, WASHC2C, WBP1, WBP2, WDR19, WDR31, WDR45, WDSUB1, WDTC1, WFDC2, WFDC3, WIPI1, WIPI2, WNT6, WNT7B, WNT9A, XDH, XKRX, YBEY,
YPEL1, YPEL2, YPEL3, YPEL5, ZBTB10, ZBTB18, ZBTB20, ZBTB44, ZBTB46, ZBTB7C, ZC3H12C, ZC3H6, ZCCHC24, ZDHHC1, ZER1, ZFP14, ZFYVE1, ZG16B, ZHX2, ZIC1, ZIC2, ZIC5, ZKSCAN2, ZMAT3, ZMYND15,
ZNF114, ZNF117, ZNF133, ZNF165, ZNF214, ZNF277, ZNF32, ZNF33B, ZNF396, ZNF467, ZNF516, ZNF608, ZNF630, ZNF652, ZNF664, ZNF704, ZNF76, ZNRF1, ZYG11B

Down-regulated or lower (1807):
AARS2, AARSD1, AATF, ABCB6, ABCC1, ABCC9, ABCD1, ABCE1, ABCF1, ABCF2, ABI2, ACD, ACIN1, ACLY, ACOD1, ACP2, ACTC1, ACTG1, ACTN1, ACTN4, ACTR2, ADA, ADAM15, ADAM19, ADAMTS15,
ADAMTS4, ADAMTS6, ADAR, ADAT2, ADCY7, ADCY8, ADGRA2, ADGRE2, ADGRE5, ADGRG6, ADORA2B, ADPGK, ADRM1, AEN, AGMAT, AGO2, AHCTF1, AHCY, AHSA1, AIFM1, AIMP2, AIRIM, AJUBA, AK2, AK8,
AKAP8, AKIP1, AKR1B1, ALDH1B1, ALG1, ALG3, ALG8, ALG9, ALKBH2, ALMS1, ALYREF, AMER1, AMMECR1, AMMECR1L, AMOTL2, ANAPC1, ANAPC15, ANAPC5, ANAPC7, ANKLE1, ANKLE2, ANKRD27, ANKRD44, ANKRD52, ANLN,
ANO6, ANP32E, ANPEP, ANXA3, ANXA8L1, AP1B1, AP1S3, AP2B1, AP3M2, APAF1, APEH, APEX2, API5, APOL6, ARF6, ARHGAP11A, ARHGAP19, ARHGDIA, ARHGEF10, ARHGEF19, ARHGEF2, ARIH2, ARL16, ARL17B, ARMC6,
ARPC5L, ARSI, ARSJ, ASAP1, ASCC2, ASCC3, ASF1B, ASPM, ATAD2, ATAD3A, ATAD3B, ATAD5, ATF5, ATG9A, ATP11A, ATP11C, ATP13A1, ATP1B3, ATP2A2, ATP2B4, ATP5F1B, ATP5MC1, ATP5MF-PTCD1, ATP6V0A2, ATXN7L2

Gene list: GSE205730,GSE205731 2 V 1 TAZEMETOSTAT HUMAN
Study: GSE205730, GSE205731
